CPC008 HT29 6H-ncgc00242559-01-10.0
Homo sapiens, Enrichr library LINCS L1000 Chem Pert

Set type: genes differentially expressed after treatment with a drug or compound
Resource: https://clue.io/

Up-regulated or higher (9):
- ADAMTS2 (ADAM metallopeptidase with thrombospondin type 1 motif 2)
- ALDH3B1 (aldehyde dehydrogenase 3 family member B1)
- AOX1 (aldehyde oxidase 1)
- ATN1 (atrophin 1)
- CCDC144A (coiled-coil domain containing 144A)
- DHRS12 (dehydrogenase/reductase 12)
- PIN1 (peptidylprolyl cis/trans isomerase, NIMA-interacting 1)
- PLS1 (plastin 1)
- SOX11 (SRY-box transcription factor 11)

Down-regulated or lower (7):
- KCND3 (potassium voltage-gated channel subfamily D member 3)
- WFDC8 (WAP four-disulfide core domain 8)
- ARHGAP26 (Rho GTPase activating protein 26)
- PGGT1B (protein geranylgeranyltransferase type I subunit beta)
- HUNK (hormonally up-regulated Neu-associated kinase)
- LMO4 (LIM domain only 4)
- CTRB2 (chymotrypsinogen B2)
